Organism: Homo sapiens
Source: Enrichr library LINCS L1000 Chem Pert
Set type: genes differentially expressed after treatment with a drug or compound
Resource: https://clue.io/

Up-regulated or higher (30):
- MVB12B (multivesicular body subunit 12B)
- RBM15B (RNA binding motif protein 15B)
- NUP62 (nucleoporin 62)
- ADGRE5 (adhesion G protein-coupled receptor E5)
- SNCA (synuclein alpha)
- PPIG (peptidylprolyl isomerase G)
- OGT (O-linked N-acetylglucosamine (GlcNAc) transferase)
- JUN (Jun proto-oncogene, AP-1 transcription factor subunit)
- DSG2 (desmoglein 2)
- ASRGL1 (asparaginase and isoaspartyl peptidase 1)
- FBXL6 (F-box and leucine rich repeat protein 6)
- HEMK1 (HemK methyltransferase 1, mitochondrial release factors N(5)-glutamine)
- ABI2 (abl interactor 2)
- ADCY2 (adenylate cyclase 2)
- CLCN7 (Cl-/H+ antiporter 7)
- BATF (basic leucine zipper ATF-like transcription factor)
- ABCG1 (ATP binding cassette subfamily G member 1)
- C11orf71 (chromosome 11 open reading frame 71)
- GRID2 (glutamate ionotropic receptor delta type subunit 2)
- CDH3 (cadherin 3)
- KHDC4 (KH domain containing 4, pre-mRNA splicing factor)
- UTP25 (UTP25 small subunit processome component)
- NAXD (NAD(P)HX dehydratase)
- CDHR1 (cadherin related family member 1)
- CLPX (caseinolytic mitochondrial matrix peptidase chaperone subunit X)
- DEFB1 (defensin beta 1)
- CLTA (clathrin light chain A)
- ADH5 (alcohol dehydrogenase 5 (class III), chi polypeptide)
- CROCC (ciliary rootlet coiled-coil, rootletin)
- GMNN (geminin DNA replication inhibitor)

Down-regulated or lower (8):
ACTL7A, BLNK, HESX1, IMPG1, NPRL3, NR4A3, NSUN6, SOS2

Gene set: CPC014 HEPG2 6H-BRD-K97764662-10.0
